MYBPC2
Homo sapiens, Harmonizome dataset CM4AI KOLF21J CRISPRi Gene Perturbation Atlas

myosin binding protein C, fast type. This gene encodes a member of the myosin-binding protein C family. This family includes the fast-, slow- and cardiac-type isoforms, each of which is a myosin-associated protein found in the cross-bridge-bearing zone (C region) of A bands in striated muscle. The protein encoded by this locus is referred to as the fast-type isoform. Mutations in the related but distinct genes encoding the slow-type and cardiac-type isoforms have been associated with distal arthrogryposis, type 1 and hypertrophic cardiomyopathy, respectively. [provided by RefSeq, Jul 2012] (NCBI Entrez Gene Database, 4606)

Set type: gene perturbation
Association: gene-gene perturbation associations by differential expression of gene A following perturbation of gene B
Measurement: gene expression by RNA-seq

Increased expression (272):
GTSF1, ITGB4, SLC49A3, CPSF4L, SDSL, CCNG2, NOTUM, GOLGA6C, KMO, LMNTD1, SLC6A17, FZD9, PCDHB6, ALG10B, SMIM36, OC90, TNFSF4, ERAS, GRM6, BTBD16, UBXN10, TMEM238L, RNASEL, CFAP107, BCL2,
WEE2, SOX10, UGT1A8, TPBGL, CRB1, ASB15, FBXL8, SERPINA11, GNL1, FGF23, NAPSA, RASL10A, ENTHD1, SOX1, PLIN1, RASSF10, CSH2, GJB3, CRH, CRIP1, OCSTAMP, SLC22A7, LGI1, DLL4, S100A5,
MYL3, ITIH2, PRR29, SRP68, KCNE4, RCSD1, DSG3, CSMD3, OLIG1, SULT1A4, MSC, GPR22, OTUD6A, TNFRSF9, TNS4, PRDM1, HBA2, LOC124909439, FNDC11, ITPRID1, CFAP97D1, GK3, CPHXL2, ANGPTL8, SEPTIN14,
PSPN, ST6GALNAC2, PKD2L1, H2AC1, H3C14, SMIM43, LOC124900192, CSNK2A2IP, SPMIP11, SPMIP9, OR56B2, AGA-DT, TMDD1, PRRT1B, H4C12, H3-7, PDC, FOXC2, C15orf62, TNFRSF14, ERVFRD-1, GGT6, MTNR1B, OAS3, PCDHA7,
CAPN14, SECTM1, HDC, IMMP1L, FPGT, CKM, OR4F5, SYT15, FGFBP2, VCX3A, S100B, CCR4, EXOC3L1, C6orf118, ESR1, SH3TC1, TLR1, TBX21, CEACAM16, OAZ3, F2RL2, SERINC4, C11orf16, CDH15, APOC4,
CBX8, MAB21L3, RANBP3L, ENTPD8, ENTPD3, NANOGNB, CXCR2, PHOSPHO1, MORC1, NPPA, GLYATL3, TMEM132D, RSAD2, CLIC5, EDN1, GP5, UBQLNL, ETNPPL, MGAM, VWA3A, MORN5, IP6K3, IBSP, BCL2L15, NKX6-2,
GPR149, KCNA5, GJB6, MEPE, ZNF835, LY6G6C, ITGB2, VSTM1, CHI3L2, TRHR, KISS1, GRIN3B, ANKS4B, KLK14, ASTL, TBX1, CHIT1, PTPN22, HLA-DOB, MSMB, CIDEA, CTNND2, ADAM29, ICAM5, CDCP2,
LPO, LANCL3, TRAF3IP3, CSF3R, SUN3, ACKR2, TGM6, PADI1, EPX, TMPRSS13, FITM1, NOS2, HIGD1C, CHTF8, PRSS55, R3HDM1, PCDHGA12, OR1B1, TMEM45B, LRRC38, DDX53, ZMYND15, IRX4, AZIN2, ADGRG6,
ACTRT3, FASTKD2, FAM186B, GRHL3, TM6SF1, TWF1, SLC35B2, CTCF, YWHAE, REN, PCDHGA5, OR2A12, SPINK2, RAPSN, PRSS22, DDX43, SERTM1, FAAP20, DBN1, CRIM1, INSC, PCDHGB6, URB2, SEMA3C, MAP2K6,
SORT1, UMPS, C9orf78, TEP1, AGAP4, RIPPLY2, SLC16A11, CES3, ARGFX, DDX47, TYK2, H4C5, SREK1, CCDC47, ZNF283, C1QTNF4, DEDD2, ARHGAP27, PHIP, VMA21, DDB2, MAMDC2, ZNF614, GARNL3, ANO9,
NCMAP, PSME1, SMIM8, CELF5, TMEM259, H1-5, CDC42SE1, POLR2D, CASKIN1, EPN2, PIP4K2A, IQANK1, GALNT3, AURKB, FKBP2, SYF2, NACA, RAB3B, ZFAND4, TMEM47, DCLK1, TTLL10

Decreased expression (113):
CIMAP2 ZC3H12A PLEKHB1 GREM2 IL18BP VAMP5 NLRP10 WSB1 ATP8B4 DDX28 OTX1 API5 FAM110D LHX1 MAP3K2 ELMOD1 LARP4B SCNN1G KCNJ2 CIROZ PABIR3 JAML POM121L2 FMO2 LMNTD2
TMPRSS7 TMEM190 SPDYA C5orf58 SPMIP4 DMPK PRB3 HGD SHISA3 MST1R PCYT2 CALR3 PAPOLB PDCL2 SCNN1D SOWAHD C22orf15 NTF4 EPN3 DAND5 DENND2C SPHKAP CTSF KLHDC2 LYG1
LRRTM1 GSPT1 BBIP1 MCOLN3 VPS37D NPY PCDHB12 EPAS1 WRNIP1 MPG SLC25A38 CLUH MBD4 CYB5D1 SASH1 ZBTB22 WDR31 SLC14A1 PSMD5 CYBA ZBTB35 UBE2S TTK ARHGAP24 GPRIN1
SLC25A33 COPB1 ATP9A PDZD7 PNPLA5 CHRNA4 TMEM39A IL12RB2 CLTCL1 TNFRSF21 BRMS1 BTBD2 SYNM WIPI2 COX7A2L PHOSPHO2-KLHL23 USP42 NPL DTNBP1 PM20D2 SH3GLB2 CBARP RCAN2 MTRR LFNG
PCSK1N STK38 EIF4EBP1 TMEM59L PPP4R4 NRG2 MADCAM1 RPRML ZDHHC16 ZNF32 TUBGCP5 TMEM14C TMEM115
